Auranofin_NCI-H2347
Homo sapiens, Harmonizome dataset Tahoe Therapeutics Tahoe 100M Perturbation Atlas

Auranofin perturbation in NCI-H2347 cell line (Tahoe Therapeutics)

Set type: drug perturbation
Association: gene-drug perturbation associations by differential expression of gene following drug perturbation
Measurement: gene expression by RNA-seq

Increased expression (100):
- POTEF (POTE ankyrin domain family member F)
- PABPC1 (poly(A) binding protein cytoplasmic 1)
- MAL2 (mal, T cell differentiation protein 2)
- PCBP2 (poly(rC) binding protein 2)
- APLP2 (amyloid beta precursor like protein 2)
- VEGFA (vascular endothelial growth factor A)
- NAMPT (nicotinamide phosphoribosyltransferase)
- MSN (moesin)
- BHLHE40 (basic helix-loop-helix family member e40)
- NPM1 (nucleophosmin 1)
- HSP90AB1 (heat shock protein 90 alpha family class B member 1)
- ELF3 (E74 like ETS transcription factor 3)
- ALCAM (activated leukocyte cell adhesion molecule)
- EEF2 (eukaryotic translation elongation factor 2)
- LDHA (lactate dehydrogenase A)
- HNRNPA1 (heterogeneous nuclear ribonucleoprotein A1)
- MYO6 (myosin VI)
- FHIP1A (FHF complex subunit HOOK interacting protein 1A)
- EIF1 (eukaryotic translation initiation factor 1)
- NFKBIA (NFKB inhibitor alpha)
- RACK1 (receptor for activated C kinase 1)
- RBM25 (RNA binding motif protein 25)
- FXR1 (FMR1 autosomal homolog 1)
- PRRC2C (proline rich coiled-coil 2C)
- MYH9 (myosin heavy chain 9)
- MBNL1 (muscleblind like splicing regulator 1)
- HDGF (heparin binding growth factor)
- SREK1 (splicing regulatory glutamic acid and lysine rich protein 1)
- HNRNPC (heterogeneous nuclear ribonucleoprotein C)
- RNF145 (ring finger protein 145)
- IGFBP3 (insulin like growth factor binding protein 3)
- KDM6A (lysine demethylase 6A)
- HNRNPDL (heterogeneous nuclear ribonucleoprotein D like)
- DYRK1A (dual specificity tyrosine phosphorylation regulated kinase 1A)
- DDIT4 (DNA damage inducible transcript 4)
- TOP2A (DNA topoisomerase II alpha)
- CALR (calreticulin)
- RHOA (ras homolog family member A)
- HNRNPU (heterogeneous nuclear ribonucleoprotein U)
- HSP90AA1 (heat shock protein 90 alpha family class A member 1)
- CSNK1A1 (casein kinase 1 alpha 1)
- HSPD1 (heat shock protein family D (Hsp60) member 1)
- RPS3 (ribosomal protein S3)
- CCNL1 (cyclin L1)
- SEC23A (SEC23 homolog A, COPII component)
- SFTPA2 (surfactant protein A2)
- TMF1 (TATA element modulatory factor 1)
- TMEM165 (transmembrane protein 165)
- KMT2E (lysine methyltransferase 2E (inactive))
- HLA-A (major histocompatibility complex, class I, A)
- DSTN (destrin, actin depolymerizing factor)
- TOMM20 (translocase of outer mitochondrial membrane 20)
- SFPQ (splicing factor proline and glutamine rich)
- DCBLD2 (discoidin, CUB and LCCL domain containing 2)
- WDR43 (WD repeat domain 43)
- PEG10 (paternally expressed 10)
- PAPOLA (poly(A) polymerase alpha)
- SRSF5 (serine and arginine rich splicing factor 5)
- MSMO1 (methylsterol monooxygenase 1)
- HNRNPH1 (heterogeneous nuclear ribonucleoprotein H1)
- ZNF148 (zinc finger protein 148)
- EIF4G1 (eukaryotic translation initiation factor 4 gamma 1)
- GPBP1 (GC-rich promoter binding protein 1)
- DHX15 (DEAH-box helicase 15)
- MATR3 (matrin 3)
- ITCH (itchy E3 ubiquitin protein ligase)
- BNIP3L (BCL2 interacting protein 3 like)
- DSCAM (DS cell adhesion molecule)
- RPS12 (ribosomal protein S12)
- MDK (midkine)
- ATP1B1 (ATPase Na+/K+ transporting subunit beta 1)
- UBA6 (ubiquitin like modifier activating enzyme 6)
- NFKBIZ (NFKB inhibitor zeta)
- MIER1 (MIER1 transcriptional regulator)
- CLDN4 (claudin 4)
- PPARD (peroxisome proliferator activated receptor delta)
- AREG (amphiregulin)
- TPM3 (tropomyosin 3)
- RCOR1 (REST corepressor 1)
- HNRNPM (heterogeneous nuclear ribonucleoprotein M)
- EIF5 (eukaryotic translation initiation factor 5)
- ANXA1 (annexin A1)
- ARIH1 (ariadne RBR E3 ubiquitin protein ligase 1)
- ANP32B (acidic nuclear phosphoprotein 32 family member B)
- TAGLN2 (transgelin 2)
- EZR (ezrin)
- P4HB (prolyl 4-hydroxylase subunit beta)
- SET (SET nuclear proto-oncogene)
- EEF1G (eukaryotic translation elongation factor 1 gamma)
- TMBIM6 (transmembrane BAX inhibitor motif containing 6)
- SERBP1 (SERPINE1 mRNA binding protein 1)
- AKAP13 (A-kinase anchoring protein 13)
- CD109 (CD109 molecule)
- KTN1 (kinectin 1)
- LOC102724023 (glutamine amidotransferase class 1 domain containing 3B)
- RAD23B (RAD23 nucleotide excision repair protein B)
- DNAJC5 (DnaJ heat shock protein family (Hsp40) member C5)
- EIF3A (eukaryotic translation initiation factor 3 subunit A)
- MED13 (mediator complex subunit 13)
- RAB6A (RAB6A, member RAS oncogene family)

Decreased expression (100):
- HSPA5 (heat shock protein family A (Hsp70) member 5)
- GAPDH (glyceraldehyde-3-phosphate dehydrogenase)
- HSP90B1 (heat shock protein 90 beta family member 1)
- TPT1 (tumor protein, translationally-controlled 1)
- ERO1A (endoplasmic reticulum oxidoreductase 1 alpha)
- PARP14 (poly(ADP-ribose) polymerase family member 14)
- RPL35A (ribosomal protein L35a)
- PTMA (prothymosin alpha)
- AHNAK (AHNAK nucleoprotein)
- LMO7 (LIM domain 7)
- LAMC2 (laminin subunit gamma 2)
- CANX (calnexin)
- S100A10 (S100 calcium binding protein A10)
- RPL34 (ribosomal protein L34)
- TMSB10 (thymosin beta 10)
- ACTG1 (actin gamma 1)
- IFI16 (interferon gamma inducible protein 16)
- H1-0 (H1.0 linker histone)
- NDRG1 (N-myc downstream regulated 1)
- CD2AP (CD2 associated protein)
- RPLP1 (ribosomal protein lateral stalk subunit P1)
- NAV2 (neuron navigator 2)
- TM4SF1 (transmembrane 4 L six family member 1)
- ITGA2 (integrin subunit alpha 2)
- RAD21 (RAD21 cohesin complex component)
- TMEM123 (transmembrane protein 123)
- STAT1 (signal transducer and activator of transcription 1)
- IFI27 (interferon alpha inducible protein 27)
- PGK1 (phosphoglycerate kinase 1)
- LAMB3 (laminin subunit beta 3)
- FHIT (fragile histidine triad diadenosine triphosphatase)
- RPS24 (ribosomal protein S24)
- RPS23 (ribosomal protein S23)
- RPL32 (ribosomal protein L32)
- ASPH (aspartate beta-hydroxylase)
- RPL8 (ribosomal protein L8)
- CALM2 (calmodulin 2)
- MX2 (MX dynamin like GTPase 2)
- RNF213 (ring finger protein 213)
- SLC5A3 (solute carrier family 5 member 3)
- DSG2 (desmoglein 2)
- NPEPPS (aminopeptidase puromycin sensitive)
- RPS13 (ribosomal protein S13)
- PJA2 (praja ring finger ubiquitin ligase 2)
- EIF4A2 (eukaryotic translation initiation factor 4A2)
- RPS8 (ribosomal protein S8)
- FAM162A (family with sequence similarity 162 member A)
- WSB1 (WD repeat and SOCS box containing 1)
- RPL28 (ribosomal protein L28)
- IFI6 (interferon alpha inducible protein 6)
- S100A6 (S100 calcium binding protein A6)
- ZBTB20 (zinc finger and BTB domain containing 20)
- IFIH1 (interferon induced with helicase C domain 1)
- STEAP4 (STEAP4 metalloreductase)
- KDM3A (lysine demethylase 3A)
- DDX60L (DExD/H-box 60 like)
- ANXA2 (annexin A2)
- UPP1 (uridine phosphorylase 1)
- SERPINB1 (serpin family B member 1)
- SP100 (SP100 nuclear body protein)
- HIF1A (hypoxia inducible factor 1 subunit alpha)
- ERC2 (ELKS/RAB6-interacting/CAST family member 2)
- PDIA4 (protein disulfide isomerase family A member 4)
- AP3B1 (adaptor related protein complex 3 subunit beta 1)
- RPLP0 (ribosomal protein lateral stalk subunit P0)
- RPLP2 (ribosomal protein lateral stalk subunit P2)
- SLC25A36 (solute carrier family 25 member 36)
- DDX60 (DExD/H-box helicase 60)
- LPP (LIM domain containing preferred translocation partner in lipoma)
- KRT8 (keratin 8)
- LRBA (LPS responsive beige-like anchor protein)
- HDLBP (high density lipoprotein binding protein)
- MYL12A (myosin light chain 12A)
- SDC4 (syndecan 4)
- HSPA1A (heat shock protein family A (Hsp70) member 1A)
- HSPH1 (heat shock protein family H (Hsp110) member 1)
- G0S2 (G0/G1 switch 2)
- RPL12 (ribosomal protein L12)
- HMGB1 (high mobility group box 1)
- RPS27A (ribosomal protein S27a)
- G2E3 (G2/M-phase specific E3 ubiquitin protein ligase)
- RPL19 (ribosomal protein L19)
- IER3 (immediate early response 3)
- ARF1 (ARF GTPase 1)
- SEMA4B (semaphorin 4B)
- HMGA1 (high mobility group AT-hook 1)
- ARL6IP1 (ARL6 interacting reticulophagy regulator 1)
- UGDH (UDP-glucose 6-dehydrogenase)
- TANC2 (tetratricopeptide repeat, ankyrin repeat and coiled-coil containing 2)
- STAU1 (staufen double-stranded RNA binding protein 1)
- COXFA4L3 (cytochrome c oxidase associated subunit FA4L3)
- COPB2 (coat protein complex I subunit beta 2)
- ANTXR2 (ANTXR cell adhesion molecule 2)
- SLC38A2 (solute carrier family 38 member 2)
- ANKRD28 (ankyrin repeat domain 28)
- RPS25 (ribosomal protein S25)
- CCSER1 (coiled-coil serine rich protein 1)
- RPS10 (ribosomal protein S10)
- TXNRD1 (thioredoxin reductase 1)
- HNRNPK (heterogeneous nuclear ribonucleoprotein K)
